# TC-1

Organism: Homo sapiens
Source: Enrichr library LINCS L1000 Chem Pert Consensus Sigs
Set type: genes differentially expressed after treatment with a drug or compound
Resource: https://maayanlab.cloud/sigcom-lincs/#/Download

Up-regulated or higher (247):
PLAT IL17RB DDX10 KNG1 ARNT2 NREP ACSL4 CA2 SLC2A2 TMEM176A APOM LAMC2 EMX2 CNN3 NT5DC2 POLE2 ACADM SMCO4 PRAME NCK1 APOH HPGD FXYD2 HOXB2 SLC25A46
NECTIN3 NSL1 PLK1 ANXA5 AGTR1 CARD10 RDH11 HLA-DRA WNK1 ESR1 MATN2 HSPA4L TM4SF4 SEZ6L2 SMTN E2F2 PWP1 ARHGEF40 GBE1 FZD2 GSTA1 DTL ASCC3 ME2 ABHD3
RRAS2 ENPP2 LCP1 AADAC SST CDCA3 APCS SMC1A RCAN1 KCTD12 SPINK1 CFHR4 SERPIND1 CDH2 ECI2 SERPINA1 TMEM158 APOB RAD51AP1 CDC42EP3 CD200 C2CD5 CRABP2 SNX7 GNG12
PAH USP7 GAS6 CLDND1 PHLDA1 ADIPOR2 HOXB5 CPB1 PDGFC NT5E IL15RA FASTKD3 OSBPL8 SCGB2A1 MMP11 CALML4 SERPINC1 APOA1 SERPINH1 MYBL1 PCK1 CYP3A5 VDR FBP1 HLA-DPA1
KIF18A VTN WT1 NAT1 LOXL2 SPON1 BHMT SLC39A6 DHRS7 IFIT1 RHOC HOXB7 CDC6 CD40 SLC16A1 GAB2 REN MLLT11 C4BPA DCUN1D4 EIF1AX PON3 PHLDA2 LEF1 VNN1
SMS SRGN SERPINA5 SERPINA6 CPB2 A1CF SCGB1D2 RNF128 PCCB TMEM106C MEIS2 SH3BGRL MFAP2 CHN1 FABP5 TCF12 SPP1 TMX1 LRRC17 SULT1C2 RAI2 PTGER3 PALLD TOX3 ITPRID2
LGALS4 MRPL17 LGALS3BP PBK GATM PLG ARHGEF10 PLEKHA1 MMP12 SLC7A9 RNH1 EPHB2 HOXA10 UGT2B4 TUBB6 HSPA6 ETNK1 OGDHL G3BP1 SPR UCHL1 SCML1 TMEM14A AFM CORO1C
NETO2 HEPH SLC39A14 ALDH1A2 RAMP1 HOXB6 PPP2R3C CRYBG1 PEG10 CALML3 SP3 POLR3G TMEM176B ALB MTERF3 NFE2 COL6A2 ACAA1 TTR RAPGEF5 BIRC3 CPOX IGF2BP3 NFATC3 SNAP23
HLA-DRB1 TYMP HPN AOC1 GC SFTPC ACAT1 POLD1 MEX3D SOCS1 MME ANPEP ACOT7 GPR161 AKR1C4 ATP10D SPEN FABP1 DPYS HSD11B2 CDHR5 ENO2 NR5A2 BAG2 KIF14
ALDOB APOC3 NID1 COPS7A CLIC5 ABCD3 DLK1 EDNRB PTX3 DST PDZK1 EXO1 STEAP1B CACYBP PFKM LYPD1 GEM RBBP8 CDC45 HMGCS2 RAC2 BBOX1

Down-regulated or lower (245):
ACKR1, ACKR3, ACTN2, ADAMTS1, ADARB1, ADIPOQ, AGR2, AKR1B1, AKR1B10, AKR1C1, AKR1C2, AKR1C3, ALDH3A1, ANK3, ANXA1, APOD, AQP3, AREG, ARHGAP32, ARL6IP5, ARMCX1, ASNS, ATF3, ATIC, ATP1A2,
ATP6V1G1, ATP8A1, ATP9A, BEX4, BTBD3, BTG2, BUD23, CADM1, CAP2, CARMIL1, CASQ2, CBX7, CCN5, CCNB1, CCP110, CD163, CD36, CEACAM8, CEBPB, CELF2, CEMIP, CHRDL1, CITED2, CLEC3B, CLIC3,
COBLL1, COMP, CRIP2, CRISP3, CRYAB, CSGALNACT1, CSNK1A1, CST3, CSTA, CTSC, CXCL12, CYBA, DDX42, DEFA4, DEPTOR, DHDDS, DSP, DSTN, DUSP3, EIF1AY, ELOVL5, EPB41L1, EPHX1, EREG, F3,
FABP7, FAM171A1, FCGBP, FHL1, FMO2, FOSB, FOXC1, G6PD, GABARAPL1, GALNT7, GLUL, GNAS, GNG11, GOLGA8A, GPD1L, GPX3, GTPBP8, HACD1, HEBP2, HERPUD1, HLA-DQA1, ID1, IDH3B, IFITM1, IGFBP5,
IL1R1, ITGA8, ITM2A, JUND, KAZN, KCNAB1, KCNJ16, KCNJ2, KDM5D, KLF2, KLF6, KLF9, KLHL24, KRT13, KRT19, KRT5, KRT6A, KRT7, LAPTM4B, LBH, LCN2, LDB3, LIMCH1, LITAF, LMO3,
LTF, LYN, LYZ, MAN1C1, MAOA, MAP1LC3B, MB, MCF2L, MFAP5, MGLL, MGP, MLXIP, MN1, MPO, MSMB, MTA1, MUC5AC, MXRA7, MYOC, NDRG2, NEBL, NEU1, NFIB, NMRK1, NMU,
NPC1, NPC2, NQO1, NR4A2, NRN1, OLFM4, OSBPL1A, PABPC4, PCDH9, PCNA, PDE4DIP, PDE8B, PER1, PERP, PIK3R1, PIP, PLA2G2A, PLAC8, PLCB4, PLIN1, POMZP3, PPL, PPM1H, PPP1CB, PRKCZ,
PROM1, PSCA, PTGER4, PTGIS, PTPRM, RARRES1, RBMS1, RHOBTB1, RNASET2, RNF103, RRBP1, S100A11, S100A7, S100A8, S100A9, S100P, SAT1, SEL1L3, SELL, SERINC3, SERPINB2, SFRP4, SIK1, SLC12A2, SLC38A1,
SLC38A2, SLN, SLPI, SORBS2, SPATA20, SSPN, ST3GAL5, ST6GALNAC2, STEAP3, STOM, TACSTD2, TASP1, TCEAL4, TENT5A, TF, TFPI, TGFA, THBS4, TIMP4, TKT, TNFAIP3, TNFRSF11B, TNNC1, TPD52L1, TRAT1,
TRIM44, TSC22D3, TSPO, TSPYL5, UCP2, UGP2, UNC13B, VLDLR, VPS37B, VTCN1, WDTC1, WSB1, YBX3, YPEL5, YTHDF1, YWHAB, ZBTB10, ZMYM2, ZNF91, ZSCAN18
